Organism: Homo sapiens
Source: Harmonizome dataset CMAP Signatures of Differentially Expressed Genes for Small Molecules
Set type: small molecule perturbation
Association: gene-small molecule associations by differential expression of gene following small molecule perturbation
Measurement: gene expression by microarray

Increased expression (97):
- ABCB9 (ATP binding cassette subfamily B member 9)
- ACOX2 (acyl-CoA oxidase 2)
- ACVR1B (activin A receptor type 1B)
- AHNAK (AHNAK nucleoprotein)
- AKAP8L (A-kinase anchoring protein 8 like)
- ALDH3A1 (aldehyde dehydrogenase 3 family member A1)
- BAZ2A (bromodomain adjacent to zinc finger domain 2A)
- BGN (biglycan)
- CASR (calcium sensing receptor)
- CASS4 (Cas scaffold protein family member 4)
- CCDC87 (coiled-coil domain containing 87)
- CD7 (CD7 molecule)
- CDC25C (cell division cycle 25C)
- CDK6 (cyclin dependent kinase 6)
- CELF2 (CUGBP Elav-like family member 2)
- CES3 (carboxylesterase 3)
- CHRDL1 (chordin like 1)
- CITED1 (Cbp/p300 interacting transactivator with ED-rich tail 1)
- COQ8B (coenzyme Q8B)
- CROCC (ciliary rootlet coiled-coil, rootletin)
- CSGALNACT1 (chondroitin sulfate N-acetylgalactosaminyltransferase 1)
- CYP1B1 (cytochrome P450 family 1 subfamily B member 1)
- CYP26A1 (cytochrome P450 family 26 subfamily A member 1)
- DPP4 (dipeptidyl peptidase 4)
- DTX3 (deltex E3 ubiquitin ligase 3)
- DUSP1 (dual specificity phosphatase 1)
- DUSP13B (dual specificity phosphatase 13B)
- EBI3 (Epstein-Barr virus induced 3)
- ECE1 (endothelin converting enzyme 1)
- EDA (ectodysplasin A)
- EFNA5 (ephrin A5)
- ENOX2 (ecto-NOX disulfide-thiol exchanger 2)
- ENPP2 (ectonucleotide pyrophosphatase/phosphodiesterase 2)
- EPX (eosinophil peroxidase)
- EZR (ezrin)
- FAM30A (family with sequence similarity 30 member A)
- GAS7 (growth arrest specific 7)
- GGT1 (gamma-glutamyltransferase 1)
- GLP1R (glucagon like peptide 1 receptor)
- GNRH2 (gonadotropin releasing hormone 2)
- GSTA3 (glutathione S-transferase alpha 3)
- HAAO (3-hydroxyanthranilate 3,4-dioxygenase)
- HNRNPH1 (heterogeneous nuclear ribonucleoprotein H1)
- HOXA11 (homeobox A11)
- HP (haptoglobin)
- ICOSLG (inducible T cell costimulator ligand)
- IGHG1 (immunoglobulin heavy constant gamma 1 (G1m marker))
- INTS1 (integrator complex subunit 1)
- ITIH5 (inter-alpha-trypsin inhibitor heavy chain 5)
- LAMC2 (laminin subunit gamma 2)
- LIN7A (lin-7 cell polarity scaffold A)
- LINC01587 (long independently transcribed non-coding RNA 1587)
- LPCAT4 (lysophosphatidylcholine acyltransferase 4)
- MAOB (monoamine oxidase B)
- MAPK14 (mitogen-activated protein kinase 14)
- MAPRE3 (microtubule associated protein RP/EB family member 3)
- MINK1 (misshapen like kinase 1)
- MLLT10 (MLLT10 histone lysine methyltransferase DOT1L cofactor)
- MLXIP (MLX interacting protein)
- MTMR1 (myotubularin related protein 1)
- MYL10 (myosin light chain 10)
- MYOZ1 (myozenin 1)
- OCLM
- OMG (oligodendrocyte myelin glycoprotein)
- OPCML (opioid binding protein/cell adhesion molecule like)
- PAK5 (p21 (RAC1) activated kinase 5)
- PCDHGA3 (protocadherin gamma subfamily A, 3)
- PGR (progesterone receptor)
- PIN4 (peptidylprolyl cis/trans isomerase, NIMA-interacting 4)
- PIP5K1A (phosphatidylinositol-4-phosphate 5-kinase type 1 alpha)
- PLAAT1 (phospholipase A and acyltransferase 1)
- PRAMEF11 (PRAME family member 11)
- PRB1 (proline rich protein BstNI subfamily 1)
- PTAFR (platelet activating factor receptor)
- PYY (peptide YY)
- RASAL2 (RAS protein activator like 2)
- REG1A (regenerating family member 1 alpha)
- RUNX1 (RUNX family transcription factor 1)
- S100A8 (S100 calcium binding protein A8)
- SCNN1A (sodium channel epithelial 1 subunit alpha)
- SLC35E2A (solute carrier family 35 member E2A (pseudogene))
- SLC4A1 (solute carrier family 4 member 1 (Diego blood group))
- SLC9A8 (solute carrier family 9 member A8)
- SPTBN5 (spectrin beta, non-erythrocytic 5)
- STC1 (stanniocalcin 1)
- SYT11 (synaptotagmin 11)
- TBC1D8 (TBC1 domain family member 8)
- TCN1 (transcobalamin 1)
- TENT5C (terminal nucleotidyltransferase 5C)
- TJAP1 (tight junction associated protein 1)
- TMT1A (thiol methyltransferase 1A)
- TPMT (thiopurine S-methyltransferase)
- TRIL (TLR4 interactor with leucine rich repeats)
- TRPV4 (transient receptor potential cation channel subfamily V member 4)
- UCHL1 (ubiquitin C-terminal hydrolase L1)
- XYLB (xylulokinase)
- ZNF343 (zinc finger protein 343)

Decreased expression (97):
ZBTB44, NOL12, B3GALT4, F2R, MMP2, SLC66A1, RNF39, CBL, CAPRIN2, ZNF362, ZNF532, ZNF136, CEACAM4, DYSF, VPS9D1, FILIP1L, WDR62, MBNL3, LRRC61, NALF2, INO80D, ZNF573, THBS3, TMCC2, LOC202181,
ASIC1, IRF2BP1, CHST8, FMOD, TRAIP, MMP3, OR1D2, ELSPBP1, H2AC18, ADGRG2, LRRC37A3, CLIP4, TTLL1, POLL, FAM110B, NDE1, UBQLN4, CACNA1H, ZNF428, VASH1, NDOR1, CRLF1, C1QTNF3, GLS2, TRAPPC14,
RASSF2, COPZ2, GADD45G, HERC6, STEAP1, GPR21, TRIM25, SLC17A2, USP20, FFAR2, ACTL8, FBXO31, HLA-J, MAP3K8, GUCY1B2, DBF4B, MAP3K1, DNMT3A, SNAPC2, CIC, SIGLEC15, CENPO, VIPR1, SEMA6D, XAB2,
ENO3, KCTD7, CA5BP1, DOK1, H1-4, RFXAP, RAD54L2, H2AC14, GPC3, LMX1B, VPS39, P3H1, FAM169A, POMT2, SLIT2, TMPRSS4, FAM204A, KLF7, PAQR6, ASAP3, TUBA3C, CYP7B1

Gene set: citiolone-6031
